Organism: Homo sapiens
Source: Harmonizome dataset CMAP Signatures of Differentially Expressed Genes for Small Molecules
Set type: small molecule perturbation
Association: gene-small molecule associations by differential expression of gene following small molecule perturbation
Measurement: gene expression by microarray

Increased expression (99):
AGAP2, AKR1B1, ALOX5, ALOXE3, ALPG, ARHGEF15, ARNT, ARVCF, ATXN8OS, BANK1, CALD1, CASP1, CBLIF, CCDC71, CCPG1, CDC42BPA, CES3, CHRNA4, CHRNB2, CLCF1, CLGN, CNGB1, COA1, CYP26B1, CYP2E1,
CYP3A5, DICER1, EHD1, EMSY, EPX, ESR1, FETUB, FYB1, GABRB2, GAS6, GLP1R, GPR135, GPR137, HHAT, HOMER3, HOXB5, HS3ST2, IFNAR1, IGFBP5, IGHD, IHH, KCNAB1, KLHL11, KLHL23, KLK2,
LAMC2, LINC02249, LRP12, MAGEA5P, MAPRE3, MMP11, MSI1, MTHFR, MYL4, MYLK, NEBL, NEFM, OPCML, OR1G1, OSGIN1, PARVA, PATJ, PCDH1, PCSK6, PDE8B, PGGHG, PLCB1, PLD1, PPP1R37, PRKCA,
PTBP3, PTCH1, QPCTL, RAD54L2, RNF6, RORC, SCN10A, SLC66A1, SMAD1, SMARCA2, TAS2R10, TCP11L1, TEX13B, TMEM40, TMEM63A, TRIM22, TRIM29, TRIO, TRPC6, VPS37A, WHRN, YY2, ZNF606, ZNF750

Decreased expression (97):
A4GALT, ABCB7, ABLIM3, ALOX15, ALS2CL, ANKZF1, APLP1, ARC, ARL15, ARMC6, ASPN, ATXN2, B3GNT3, BAIAP3, BATF, BCL2L2, BCOR, C5AR2, CACNA1H, CLCN6, CLIC2, CLSPN, CRIP1, CYP2R1, DNAJC28,
DOK5, EFNA3, GALK1, GBP2, GPC3, GRB7, GRPR, GSTA4, H2AC15, H3C11, HERC3, HNRNPA3P1, HOXC4, HOXC5, HP1BP3, HSD17B1, HSPB6, HYI, IL12RB1, INCENP, INO80D, IPO8, KIAA0894, LIME1, LRCH1,
LRRC61, LYPLA2P1, MAP3K6, MICAL1, MRPL44, NCS1, NELL2, NRSN2, NUP62CL, OPRPN, P2RY1, PC, PCBP4, PLA2G4C, PMCHL1, POLL, SCGB2A2, SCML2, SFRP5, SGCG, SIRT2, SLC17A2, SLC25A40, SLC3A1, SOX12,
SPINK5, ST3GAL5, STEAP1, SYNC, TAF15, TAP1, TCTN1, TMC7, TMCC2, TMEM158, TMPRSS4, TTC4, UNC119, VAV1, VCPIP1, WDR62, ZNF204P, ZNF37BP, ZNF586, ZNF675, ZNF747, ZNF768

Set: (-)-MK-801-6458
